Set: CRCGN015_MCF10A.WT.HP_24H:G08
Species: Homo sapiens
Database: Harmonizome dataset Carcinogenome Chemical Perturbation Carcinogenicity Signatures
Description: 2-chloroacetophenone 33.99 um perturbation at 24 h in MCF10A.WT.HP (Carcinogenome)
Set type: small molecule perturbation
Association: gene-small molecule perturbation associations by differential expression of gene following small molecule perturbation
Measurement: gene expression by L1000 assay

Increased expression (10):
- PPARG (peroxisome proliferator activated receptor gamma)
- MAPKAPK5 (MAPK activated protein kinase 5)
- ANO10 (anoctamin 10)
- TBX2 (T-box transcription factor 2)
- AGR2 (anterior gradient 2, protein disulphide isomerase family member)
- RRS1 (regulator of ribosome synthesis 1)
- WIF1 (Wnt inhibitory factor 1)
- RPP38 (ribonuclease P/MRP subunit p38)
- VOPP1 (VOPP1 WW domain binding protein)
- SYNGAP1 (synaptic Ras GTPase activating protein 1)

Decreased expression (16):
- HACD3 (3-hydroxyacyl-CoA dehydratase 3)
- TES (testin LIM domain protein)
- TUBB6 (tubulin beta 6 class V)
- ADI1 (acireductone dioxygenase 1)
- AKR7A3 (aldo-keto reductase family 7 member A3)
- LYPLA1 (lysophospholipase 1)
- DNAJA3 (DnaJ heat shock protein family (Hsp40) member A3)
- AKR7A2 (aldo-keto reductase family 7 member A2)
- VAT1 (vesicle amine transport 1)
- SLC5A6 (solute carrier family 5 member 6)
- PRPF4 (pre-mRNA splicing tri-snRNP complex factor PRPF4)
- RGS2 (regulator of G protein signaling 2)
- ATP11B (ATPase phospholipid transporting 11B (putative))
- NR0B2 (nuclear receptor subfamily 0 group B member 2)
- FGF9 (fibroblast growth factor 9)
- CBY1 (chibby 1, beta catenin antagonist)
